# BRD-K44719654

Organism: Homo sapiens
Source: Harmonizome dataset LINCS L1000 CMAP Chemical Perturbation Consensus Signatures
Set type: small molecule perturbation
Association: gene-small molecule associations by differential expression of gene following small molecule perturbation
Measurement: gene expression by L1000 assay

Decreased expression (5):
STAP2 GATA3 DNM1L PFKL RPS4Y1
